Organism: Homo sapiens
Source: Harmonizome dataset Carcinogenome Chemical Perturbation Carcinogenicity Signatures
Set type: small molecule perturbation
Association: gene-small molecule perturbation associations by differential expression of gene following small molecule perturbation
Measurement: gene expression by L1000 assay

Increased expression (7):
- AGR2 (anterior gradient 2, protein disulphide isomerase family member)
- SUV39H1 (SUV39H1 histone lysine methyltransferase)
- SATB1 (SATB homeobox 1)
- ZW10 (zw10 kinetochore protein)
- TMEM109 (transmembrane protein 109)
- PRR7 (proline rich 7, synaptic)
- MOK (MOK protein kinase)

Decreased expression (7):
- PSMB8 (proteasome 20S subunit beta 8)
- VAT1 (vesicle amine transport 1)
- DNAJA3 (DnaJ heat shock protein family (Hsp40) member A3)
- BPHL (biphenyl hydrolase like)
- MSMO1 (methylsterol monooxygenase 1)
- ARID4B (AT-rich interaction domain 4B)
- HOXA5 (homeobox A5)

Set: CRCGN016_MCF10A.WT.HP_24H:A14
2,2',4,4',5,5'-hexachloro-1,1'-biphenyl 32.84 um perturbation at 24 h in MCF10A.WT.HP (Carcinogenome)
